CPC019 HA1E 6H-trichostatin a-10.0
Homo sapiens, Enrichr library LINCS L1000 Chem Pert

Set type: genes differentially expressed after treatment with a drug or compound
Resource: https://clue.io/

Up-regulated or higher (161):
TGFB2, ACOT9, BAX, CHRNA2, CST8, APAF1, FGF18, TEDC2, DST, FZD1, PAPOLB, HSPH1, GRM1, ETAA1, AR, FASTKD5, ARID1A, BASP1, EDA, IL17RC, CPNE3, COL18A1, GRN, H2AX, DAPK1,
FOSL2, MCOLN1, APEH, ACLY, COPS8, BRIP1, FRS2, NVL, ARIH1, GABBR2, FKBP3, DNAH3, GOLGB1, ATP2B2, ATP6V0A2, KCNQ1, CCNA1, KCNJ12, ANGEL2, TLR5, CSNK1G2, HIGD1B, APBB2, HSD17B12, NRXN2,
UBE2C, HIGD2A, DDX52, CHML, DBH, EIF2D, CRISP1, C5, CPNE6, GHR, GADD45A, APBA1, FBXL6, CHCHD7, AKAP7, NRG1, ZNF512B, RHOV, GOLGA1, ABCB9, CCNC, CUL3, ALMS1, ARG2, NOTCH1,
FOXJ2, COL1A1, ARHGAP28, DHRS12, OLFML2B, DLX5, EBP, WWC2, MICALL1, CEACAM3, PRKCQ, HMGXB4, PPP1R7, BABAM2, BMP10, GYG2, CTNNA1, CCDC144A, COPZ2, CORO1A, PLS1, SEPTIN6, RETREG2, PGM1, PTMA,
CPN2, TRIM2, TADA3, ANKRD34C, DCTN5, ANKRA2, CYP51A1, MTHFD2, PLXND1, ZNF813, CYP1A2, CLDN15, C1orf35, GALR2, CMPK1, GRK5, MTERF3, AURKA, AKR1C3, HMOX2, INE1, MLLT11, ADH5, HNRNPH2, HLX,
CEP290, KIR3DL1, AKR1C2, ASS1, DPT, C6orf120, VWA7, ADAMTS7, CTH, CLEC4A, C2CD2L, GNAI3, CD8B, PROS1, AGPAT1, ASRGL1, IRS1, ALDH9A1, NAXD, RXYLT1, CYP2R1, IGHM, AOX1, KCND2, NOLC1,
ZNF586, AHCYL2, FUT1, CALR, CRH, HES1, BIN3-IT1, HAB1, C6orf47, WIPI1, CA12

Down-regulated or lower (110):
AARSD1, AASDHPPT, ACTR2, ADGRE3, AGK, AHSG, AIMP2, ALMS1, AMD1, ANKRD2, ANO10, AOX1, AP1M2, AP3D1, APC2, APOBEC3G, ARHGAP25, ARHGAP44, ARID5B, ASGR1, ASPN, ATP6V1D, ATP8B2, BAHCC1, BCR,
BMP4, CACNG4, CCDC186, CCDC81, CD28, CDX1, CLASRP, COA1, CRHR2, CSPG5, CTRL, CUL7, CYFIP2, CYP2A7P1, DAXX, DDX3X, DDX4, DMAC2L, DOK4, DYRK1B, EIF3M, ELF5, EVI2B, EXOSC4, FAM131B,
FBXO28, FDFT1, FGA, FHL2, GABRR2, GET1, GNL3L, GNPDA1, GRB10, GRIN1, HFE, HHEX, HILPDA, HINT1, HLA-DMA, HMGA2, HSD17B11, IARS2, IFNA14, JMJD6, JPT2, KNG1, LAG3, LMX1B, LYRM1,
MAPKAPK2, MPP3, NPAS2, NPR2, NUS1P3, NUSAP1, OXA1L, PAFAH1B1, PAN2, PMPCB, PPP1R17, PPP2R3C, PTPN1, PTPRF, RAC2, RAD50, RECK, RPA3, SH3BP5, TAF6, TM4SF1, TOP2A, TP53BP1, TPSB2, TSKU,
XBP1, ZNF148, ZNF783, ZNF787, ZNF79, ZNHIT2, ZNHIT3, ZNHIT6, ZSCAN12, ZYX
